Set: CRCGN017_MCF10A.TP53.M_24H:D15
Species: Homo sapiens
Database: Harmonizome dataset Carcinogenome Chemical Perturbation Carcinogenicity Signatures
Description: galangin with tcdd perturbation at 24 h in MCF10A.TP53.M (Carcinogenome)
Set type: small molecule perturbation
Association: gene-small molecule perturbation associations by differential expression of gene following small molecule perturbation
Measurement: gene expression by L1000 assay

Increased expression (21):
DDX42 ADGRE5 RELB TXNL4B MSRA TBC1D31 NGRN ZBTB5 TFDP2 TGFB3 ZNF532 PDGFRB APEX2 MISP GSTM2 NAP1L3 SMIM40 SPIN2B BTK GRB7 FAT1

Decreased expression (21):
- IARS2 (isoleucyl-tRNA synthetase 2, mitochondrial)
- NPDC1 (neural proliferation, differentiation and control 1)
- SCYL3 (SCY1 like pseudokinase 3)
- LAP3 (leucine aminopeptidase 3)
- UBE3C (ubiquitin protein ligase E3C)
- MSMO1 (methylsterol monooxygenase 1)
- NSDHL (NAD(P) dependent 3-beta-hydroxysteroid dehydrogenase NSDHL)
- TIPARP (TCDD inducible poly(ADP-ribose) polymerase)
- THAP11 (THAP domain containing 11)
- MSN (moesin)
- ILK (integrin linked kinase)
- PPP2R3C (protein phosphatase 2 regulatory subunit B''gamma)
- TXNRD1 (thioredoxin reductase 1)
- NFKBIA (NFKB inhibitor alpha)
- BCAP31 (B cell receptor associated protein 31)
- DNAJB6 (DnaJ heat shock protein family (Hsp40) member B6)
- CST3 (cystatin C)
- CUL1 (cullin 1)
- CCDC85C (coiled-coil domain containing 85C)
- PSMD6 (proteasome 26S subunit, non-ATPase 6)
- AK4 (adenylate kinase 4)
